Organism: Homo sapiens
Source: Harmonizome dataset LINCS L1000 CMAP Chemical Perturbation Consensus Signatures
Set type: small molecule perturbation
Association: gene-small molecule associations by differential expression of gene following small molecule perturbation
Measurement: gene expression by L1000 assay

Increased expression (215):
ATP6V0B SLC31A2 BID XPNPEP1 MAD2L1BP ETFA B4GALT2 CORT CCK SCUBE2 MACROH2A2 NADK PANK2 PDS5B CNKSR2 CAMK2A COMP ARHGAP44 ADIRF PLPPR2 SLC17A7 CKMT2 TLR8 PCDHGB4 DPF1
RS1 GNAI2 SRF CACNG3 WDR41 SIGLEC5 FGFR3 CHMP6 MNMIP1 GRP NCF2 PILRA ENPP1 MTAP CINP AP5S1 SLCO5A1 GSTM2 ADPGK PSMB7 ACVR2A SPINT3 COASY PSMC1 TRNAU1AP
TMED3 CASS4 RAB40A TNNC1 ADCY2 GRK3 RPSA GSTM1 CHAF1B MYD88 CIRBP C1orf35 PTTG1IP KCNJ4 EGR4 SLC29A3 MTCH2 LDB3 H1-2 GFM1 DLGAP5 BSN CELA2A LSM6 SERF2
LILRB2 AEN TCAP SLC2A8 FCGRT CRISP1 PEX2 WDR62 KRT36 RFPL1S NEK3 PTCRA DGCR11 CLIC3 PLPPR3 TCEAL2 SLC12A5 BAHD1 PSMA4 KHDRBS1 EXOSC7 FOXG1 SIDT2 GPR22 TP53TG1
SUMO3 TMEM134 STOML1 TCL1A PHKG2 SAE1 PPP3CA SFPQ COL11A1 CDC123 CELA3B CHIT1 VAPB CA6 TRMO LILRA3 TRPV6 PTGES2 PLEKHA2 CFAP410 FGR RMDN1 RXRA ADRB3 ADAM29
POLDIP2 MYO5A KIR2DS4 CEBPA MRM2 NANS CAPN3 HCK RPL12 WIF1 CAMKV OMD NSG1 MRPL36 IFNW1 GSTM3 MMP13 PITX3 RPS9 CHRNA2 RPL21 HK3 NINJ1 CAV3 CSDE1
ACAT2 HILPDA MGAT1 QRSL1 SLC15A2 SMARCC1 HSD17B1 ADGRE1 DAPK1 ATP8B3 NUDT11 CSTA ENTPD3 OSTF1 WWC2 CYRIB SIRPA RAB15 DLGAP2 ARF5 PPP1R17 LRCH4 CLMN SEC11A PMS2P4
TMA7 MYO16 CD177 ELAVL1 FXYD7 BUD23 CDH8 TNNI2 ALCAM KIF26B CHCHD7 RPS3A ZER1 CDC37L1 RLN1 SMG7 IDUA COL10A1 SMARCA5 ARPC2 ASIC2 PSMA7 HSPB7 RRAGA PADI2
ADISSP PRKCE ZNF556 SPOCK3 AARSD1 HPCAL4 PTGER1 ILF2 CPVL RNF126 CCT4 BCORL1 RNF121 APOL5 CADM1

Decreased expression (203):
FYN, PSG9, TPCN1, SPSB1, SCG5, RBPMS, ZBTB38, SUPT7L, MTRR, PLPP3, CD207, GALNT7, ABLIM1, METTL17, LBH, ARGLU1, BCL2, STAT6, MYO6, MAF, PRPSAP2, DDR2, GLRB, COL1A1, CHRNA9,
CRTAP, SPRY4, PHC2, TPP1, TRIM9, ITGA9, KCTD12, CD34, DPP4, SEC31B, SCNN1G, ENO2, SPRY2, LOC730101, KAT2B, GRK5, ME1, SCIN, PAM, TNS2, OGT, RFTN1, IGFBP7, PSG7, TRIO,
ACOX2, GRAMD4, IL6ST, ZNF23, DIO1, TOX, ARID4B, NRIP1, COG7, HIF1A, NAV2, POLR3E, MACF1, MAN1C1, USP48, RUFY3, TBX6, RPL23AP32, USP32P2, AGAP1, MTCL1, CLIP1, RND3, OSBPL1A, NFASC,
RNGTT, SERPINB1, CAPRIN2, THSD7A, PLAT, DUSP5, ADGRF5, FOXD1, GRB10, PROS1, DOCK9, ZNF611, PPFIBP2, LUC7L3, TASOR, G6PC2, HLA-DQB2, KRT38, NSUN5P1, SNX19, PHYH, KCNIP1, MAN2A1, ITM2B, ZMIZ1,
GEM, DDX39A, ICAM1, WDR59, C1S, TLE1, MAP4K1, RSAD1, CBLN1, CTSL, ATP2B4, CUTA, ARHGEF2, PNISR, FAM193B, PCGF2, ADGRL2, ADGRA2, F2R, PRKACG, ARHGEF12, CDHR1, EDEM2, DUSP6, TRPA1,
ANKRD11, GREM1, CREB5, CROCCP3, RHCG, ARAP3, CXCR4, NR2C1, MOSPD2, TEK, NDUFAF4, PAIP1, DNAJC10, ANK2, GNG12, ZCCHC8, BCL3, KHDRBS3, COQ9, SPATS2, FOXF1, PCYOX1, MORC4, CLDND1, ETV1,
NUP210, BAALC, ITFG1, PDPR, BSDC1, FKBP9, NPC1L1, PLAC1, SLC5A1, LEPROTL1, TNFSF10, ERBB3, C1R, KLK12, FAIM, LCP2, EGFR, MAGI2, AHR, TOPBP1, PIK3C3, ABCA1, FAM13A, IGFBP5, CFDP1,
ADGRL4, OSMR, TSPAN5, PTPRE, DYNC1LI2, DNAJB6, RGS5, SFTPB, TNIP2, CERT1, NMRK1, DDX11, STUB1, BTG2-DT, TMEM260, PRKCQ, ANKRD49, CSTF2, SH2D3C, BHMT2, HES1, MYCT1, MMP2, SPRY1, AIM2,
TPST2, ATG4A, ITSN2

Gene list: BRD-K90694955
